Organism: Homo sapiens
Source: Enrichr library LINCS L1000 Chem Pert
Set type: genes differentially expressed after treatment with a drug or compound
Resource: https://clue.io/

Up-regulated or higher (198):
ACBD3, ACTL7A, ADAMTS7, ADCYAP1, ADRA1A, AFF1, ALG12, AMD1, AOX1, APMAP, ARHGEF12, ARID4B, ASPN, ATP5MJ, AURKA, BCAR3, BRD3OS, CA4, CACNA1I, CAST, CCL2, CCND1, CCND2, CD44, CEP290,
CEP76, CFH, CHAC1, CPD, CXCR4, CYP2A7P1, DDX31, DICER1, DLEC1, DPF2, DTNA, DTNB, DYNC1LI2, DYRK3, EN1, EPHX2, ESR1, ETF1, FHL1, FOXM1, FRMPD4, GAPDH, GSAP, GTF2E2, H2BC8,
HAVCR1, HDAC6, HFE, HNRNPH3, HSPH1, HUNK, HUS1, IDS, IDUA, IER3, IFT81, IGFALS, IGHM, IGHMBP2, IL16, IL1R1, IMPG1, INO80B, INPP5B, INTS9, IPO7, IQSEC3, ITGA2B, ITGB3, ITPK1,
JAK3, KCNQ2, KDM4A, KDM6A, KERA, KHDRBS1, KHDRBS2, KIAA0894, KIF22, KLHDC8A, KLHL26, KPNB1, KRT19P2, KRT4, LAMA1, LAMP2, LASP1, LAX1, LDLRAP1, LHCGR, LHX1, LILRB3, LIN7A, LINC00312, LIPT1,
LMO4, LOC100508797, LRTM1, MAB21L1, MACO1, MAPRE3, MARS1, MELK, MLEC, MLN, MPP3, MPZL1, MYCBP, NAP1L1, NEMP1, NFKBIB, NPAS2, NPEPL1, NPHS1, NPHS2, NPRL3, NPTN, NR0B1, NR0B2, NR4A2,
NRXN3, NTRK2, OCEL1, OGT, ORC1, OSBPL7, PATJ, PGAM1, PGM5, PHC1, PIH1D1, PIP, PIP4K2A, PKLR, PLPBP, PLXNB2, PODNL1, PPP1CA, PPP1R13L, PRAMEF12, PRDM4, PRNP, PRPF18, PSG3, PSMD10,
PTMA, PTPRC, RAB3GAP1, RBM42, REEP4, RELB, RPA1, RREB1, SEC63, SERPINB13, SIGLEC8, SLC27A3, SMC3, SNX11, SOS2, SPICE1, SPIDR, SULT1E1, SYNRG, SYTL2, TAF6, TAPBPL, TBC1D1, TBC1D15, TBX10,
TCF3, TCP10L, TCP11L1, TDRD3, TIMP3, TJAP1, TLE4, TM4SF1, TMEM62, TOR3A, TRAM2, TRAPPC6A, TRPM3, UBR7, WASHC3, WFDC8, WSB1, ZBTB24, ZNF365, ZNF787, ZNF79, ZNHIT3, ZNHIT6

Down-regulated or lower (147):
- ABCC3 (ATP binding cassette subfamily C member 3)
- ABCD1 (ATP binding cassette subfamily D member 1)
- ABLIM1 (actin binding LIM protein 1)
- ACKR4 (atypical chemokine receptor 4)
- ACO2 (aconitase 2)
- ADCY2 (adenylate cyclase 2)
- ADD3 (adducin 3)
- ADGRF5 (adhesion G protein-coupled receptor F5)
- ADO (2-aminoethanethiol dioxygenase)
- ADPRH (ADP-ribosylarginine hydrolase)
- AFM (afamin)
- AGA (aspartylglucosaminidase)
- AGAP2 (ArfGAP with GTPase domain, ankyrin repeat and PH domain 2)
- APC (APC regulator of Wnt signaling pathway)
- APOC4 (apolipoprotein C4)
- APRT (adenine phosphoribosyltransferase)
- ARFRP1 (ARF related protein 1)
- ARHGAP28 (Rho GTPase activating protein 28)
- ARMCX6 (armadillo repeat containing X-linked 6)
- ASGR2 (asialoglycoprotein receptor 2)
- ATF7IP (activating transcription factor 7 interacting protein)
- ATXN7L1 (ataxin 7 like 1)
- BABAM2 (BRISC and BRCA1 A complex member 2)
- BAX (BCL2 associated X, apoptosis regulator)
- BIRC2 (baculoviral IAP repeat containing 2)
- BRD4 (bromodomain containing 4)
- BTG3 (BTG anti-proliferation factor 3)
- BUB1 (BUB1 mitotic checkpoint serine/threonine kinase)
- C6orf62 (chromosome 6 open reading frame 62)
- CA12 (carbonic anhydrase 12)
- CACNA1E (calcium voltage-gated channel subunit alpha1 E)
- CADM4 (cell adhesion molecule 4)
- CALD1 (caldesmon 1)
- CALM1 (calmodulin 1)
- CAMK1G (calcium/calmodulin dependent protein kinase IG)
- CANX (calnexin)
- CASP9 (caspase 9)
- CBX1 (chromobox 1)
- CCDC28B (coiled-coil domain containing 28B)
- CCDC33 (coiled-coil domain containing 33)
- CCL18 (C-C motif chemokine ligand 18)
- CCNH (cyclin H)
- CD320 (CD320 molecule)
- CD6 (CD6 molecule)
- CDK2 (cyclin dependent kinase 2)
- CEACAM1 (CEA cell adhesion molecule 1)
- CEP83 (centrosomal protein 83)
- CHD4 (chromodomain helicase DNA binding protein 4)
- CIAO3 (cytosolic iron-sulfur assembly component 3)
- CLXN (calaxin)
- COL1A1 (collagen type I alpha 1 chain)
- COPB2 (coat protein complex I subunit beta 2)
- COQ8A (coenzyme Q8A)
- CPN1 (carboxypeptidase N subunit 1)
- CPNE1 (copine 1)
- CPS1 (carbamoyl-phosphate synthase 1)
- CPS1-IT1 (CPS1 intronic transcript 1)
- CR2 (complement C3d receptor 2)
- CREM (cAMP responsive element modulator)
- CRHR1 (corticotropin releasing hormone receptor 1)
- CRHR2 (corticotropin releasing hormone receptor 2)
- CSH1 (chorionic somatomammotropin hormone 1)
- CSPG4 (chondroitin sulfate proteoglycan 4)
- CSTF1 (cleavage stimulation factor subunit 1)
- CTNND1 (catenin delta 1)
- CTSH (cathepsin H)
- CTTN (cortactin)
- CXCR3 (C-X-C motif chemokine receptor 3)
- CYB5R4 (cytochrome b5 reductase 4)
- CYP17A1 (cytochrome P450 family 17 subfamily A member 1)
- CYP2A7 (cytochrome P450 family 2 subfamily A member 7)
- DAAM2 (dishevelled associated activator of morphogenesis 2)
- DAG1 (dystroglycan 1)
- DAZAP1 (DAZ associated protein 1)
- DCK (deoxycytidine kinase)
- DCP1A (decapping mRNA 1A)
- DDR1 (discoidin domain receptor tyrosine kinase 1)
- DEPDC5 (DEP domain containing 5, GATOR1 subcomplex subunit)
- DHRS12 (dehydrogenase/reductase 12)
- DIAPH2-AS1 (DIAPH2 antisense RNA 1)
- DLK2 (delta like non-canonical Notch ligand 2)
- DNAH3 (dynein axonemal heavy chain 3)
- DNAJC9 (DnaJ heat shock protein family (Hsp40) member C9)
- DSG2 (desmoglein 2)
- DTNB (dystrobrevin beta)
- DTYMK (deoxythymidylate kinase)
- DYRK1B (dual specificity tyrosine phosphorylation regulated kinase 1B)
- EDDM3B (epididymal protein 3B)
- EDNRB (endothelin receptor type B)
- EGFR (epidermal growth factor receptor)
- EGR4 (early growth response 4)
- EIF2D (eukaryotic translation initiation factor 2D)
- EIF3M (eukaryotic translation initiation factor 3 subunit M)
- ELK1 (ETS transcription factor ELK1)
- ESR1 (estrogen receptor 1)
- ESS2 (ess-2 spliceosome associated protein)
- ETV6 (ETS variant transcription factor 6)
- EVA1B (eva-1 homolog B)
- EXOC7 (exocyst complex component 7)
- FAIM (Fas apoptotic inhibitory molecule)
- FAM20B (FAM20B glycosaminoglycan xylosylkinase)
- FCAR (Fc alpha receptor)
- FDFT1 (farnesyl-diphosphate farnesyltransferase 1)
- FGFR2 (fibroblast growth factor receptor 2)
- FH (fumarate hydratase)
- FLOT1 (flotillin 1)
- GAB2 (GRB2 associated binding protein 2)
- GALR3 (galanin receptor 3)
- GGA1 (golgi associated, gamma adaptin ear containing, ARF binding protein 1)
- GLUL (glutamate-ammonia ligase)
- GPER1 (G protein-coupled estrogen receptor 1)
- GPR18 (G protein-coupled receptor 18)
- GRN (granulin precursor)
- GTF2H3 (general transcription factor IIH subunit 3)
- HADHB (hydroxyacyl-CoA dehydrogenase trifunctional multienzyme complex subunit beta)
- HCG4 (HLA complex group 4)
- HFE (homeostatic iron regulator)
- KDELR2 (KDEL endoplasmic reticulum protein retention receptor 2)
- KDSR (3-ketodihydrosphingosine reductase)
- LINC00588 (long independently transcribed non-coding RNA 588)
- MIR9-1HG (MIR9-1 host gene)
- MUC1 (mucin 1, cell surface associated)
- NAXD (NAD(P)HX dehydratase)
- NIBAN1 (niban apoptosis regulator 1)
- NR1I2 (nuclear receptor subfamily 1 group I member 2)
- PGRMC1 (progesterone receptor membrane component 1)
- PPIG (peptidylprolyl isomerase G)
- PPP1R17 (protein phosphatase 1 regulatory subunit 17)
- PRKAR1B (protein kinase cAMP-dependent type I regulatory subunit beta)
- PRKCQ (protein kinase C theta)
- PSMA7 (proteasome 20S subunit alpha 7)
- PSMB1 (proteasome 20S subunit beta 1)
- PSMD9 (proteasome 26S subunit, non-ATPase 9)
- RAP1GAP (RAP1 GTPase activating protein)
- REX1BD (required for excision 1-B domain containing)
- RHOV (ras homolog family member V)
- SLC2A6 (solute carrier family 2 member 6)
- SMIM8 (small integral membrane protein 8)
- SPDEF (SAM pointed domain containing ETS transcription factor)
- SPR (sepiapterin reductase)
- SQOR (sulfide quinone oxidoreductase)
- SUGCT (succinyl-CoA:glutarate-CoA transferase)
- TMED10 (transmembrane p24 trafficking protein 10)
- TOP2A (DNA topoisomerase II alpha)
- VPS28 (VPS28 subunit of ESCRT-I)
- WIPI1 (WD repeat domain, phosphoinositide interacting 1)
- YJU2 (YJU2 splicing factor homolog)

Gene set: CPC003 HA1E 24H-nsc 95397-10.0
